# Minodronic acid_A-427

Organism: Homo sapiens
Source: Harmonizome dataset Tahoe Therapeutics Tahoe 100M Perturbation Atlas
Set type: drug perturbation
Association: gene-drug perturbation associations by differential expression of gene following drug perturbation
Measurement: gene expression by RNA-seq

Minodronic acid perturbation in A-427 cell line (Tahoe Therapeutics)

Increased expression (100):
- HSP90AA1 (heat shock protein 90 alpha family class A member 1)
- HMGA2 (high mobility group AT-hook 2)
- MYL12B (myosin light chain 12B)
- VIM (vimentin)
- RAB7A (RAB7A, member RAS oncogene family)
- SCD (stearoyl-CoA desaturase)
- PDE4D (phosphodiesterase 4D)
- TPT1 (tumor protein, translationally-controlled 1)
- SEMA3A (semaphorin 3A)
- ACTG1 (actin gamma 1)
- YBX3 (Y-box binding protein 3)
- RPL35A (ribosomal protein L35a)
- GCG (glucagon)
- KPNB1 (karyopherin subunit beta 1)
- EGR1 (early growth response 1)
- SERPINB2 (serpin family B member 2)
- TUBA1B (tubulin alpha 1b)
- ITGB1 (integrin subunit beta 1)
- DDX5 (DEAD-box helicase 5)
- PABPC1 (poly(A) binding protein cytoplasmic 1)
- IFIH1 (interferon induced with helicase C domain 1)
- SEMA3C (semaphorin 3C)
- YAP1 (Yes1 associated transcriptional regulator)
- HSPD1 (heat shock protein family D (Hsp60) member 1)
- NUCKS1 (nuclear casein kinase and cyclin dependent kinase substrate 1)
- ALDH1A1 (aldehyde dehydrogenase 1 family member A1)
- ADIPOR2 (adiponectin receptor 2)
- PCDH7 (protocadherin 7)
- PTGES3 (prostaglandin E synthase 3)
- RPLP0 (ribosomal protein lateral stalk subunit P0)
- ANKRD12 (ankyrin repeat domain 12)
- INTS6 (integrator complex subunit 6)
- STARD4 (StAR related lipid transfer domain containing 4)
- EHBP1 (EH domain binding protein 1)
- SMC4 (structural maintenance of chromosomes 4)
- RRM2 (ribonucleotide reductase regulatory subunit M2)
- HNRNPA2B1 (heterogeneous nuclear ribonucleoprotein A2/B1)
- ACTR2 (actin related protein 2)
- CDK12 (cyclin dependent kinase 12)
- NR2F1 (nuclear receptor subfamily 2 group F member 1)
- TUBA1C (tubulin alpha 1c)
- DENND5A (DENN domain containing 5A)
- KRR1 (KRR1 small subunit processome component)
- CBX3 (chromobox 3)
- ANKRD17 (ankyrin repeat domain 17)
- TMEM41B (transmembrane protein 41B)
- PITPNC1 (phosphatidylinositol transfer protein cytoplasmic 1)
- NPC1 (NPC intracellular cholesterol transporter 1)
- PRDX1 (peroxiredoxin 1)
- RPS24 (ribosomal protein S24)
- TFPI (tissue factor pathway inhibitor)
- GNB1 (G protein subunit beta 1)
- NLGN1 (neuroligin 1)
- EIF4G3 (eukaryotic translation initiation factor 4 gamma 3)
- STIP1 (stress induced phosphoprotein 1)
- CUBN (cubilin)
- ASPH (aspartate beta-hydroxylase)
- MMP12 (matrix metallopeptidase 12)
- CALR (calreticulin)
- CENPF (centromere protein F)
- ZNF804A (zinc finger protein 804A)
- RPS21 (ribosomal protein S21)
- RPL34 (ribosomal protein L34)
- ZSWIM6 (zinc finger SWIM-type containing 6)
- ERO1A (endoplasmic reticulum oxidoreductase 1 alpha)
- STAU1 (staufen double-stranded RNA binding protein 1)
- CANX (calnexin)
- JMJD1C (jumonji domain containing 1C)
- PSMA7 (proteasome 20S subunit alpha 7)
- MYL12A (myosin light chain 12A)
- HSPH1 (heat shock protein family H (Hsp110) member 1)
- SETX (senataxin)
- HSP90AB1 (heat shock protein 90 alpha family class B member 1)
- IPO7 (importin 7)
- IGF2BP3 (insulin like growth factor 2 mRNA binding protein 3)
- CALM2 (calmodulin 2)
- ANKS1B (ankyrin repeat and sterile alpha motif domain containing 1B)
- PFN1 (profilin 1)
- S100A6 (S100 calcium binding protein A6)
- HIVEP2 (HIVEP zinc finger 2)
- RPL23 (ribosomal protein L23)
- PMEPA1 (prostate transmembrane protein, androgen induced 1)
- TM4SF1 (transmembrane 4 L six family member 1)
- MTAP (methylthioadenosine phosphorylase)
- CAPZB (capping actin protein of muscle Z-line subunit beta)
- CCT6A (chaperonin containing TCP1 subunit 6A)
- DNAJA1 (DnaJ heat shock protein family (Hsp40) member A1)
- DDX3X (DEAD-box helicase 3 X-linked)
- FUS (FUS DNA/RNA binding protein)
- MSRB3 (methionine sulfoxide reductase B3)
- EDARADD (EDAR associated via death domain)
- CCDC47 (coiled-coil domain containing 47)
- EIF4A1 (eukaryotic translation initiation factor 4A1)
- SIPA1L1 (signal induced proliferation associated 1 like 1)
- HMGA1 (high mobility group AT-hook 1)
- NABP1 (nucleic acid binding protein 1)
- RIMS2 (regulating synaptic membrane exocytosis 2)
- KHSRP (KH-type splicing regulatory protein)
- DOCK1 (dedicator of cytokinesis 1)
- UAP1 (UDP-N-acetylglucosamine pyrophosphorylase 1)

Decreased expression (100):
- RPS12 (ribosomal protein S12)
- RPL37A (ribosomal protein L37a)
- SLC2A3 (solute carrier family 2 member 3)
- RPS29 (ribosomal protein S29)
- RPS3 (ribosomal protein S3)
- CARD16 (caspase recruitment domain family member 16)
- RPL36 (ribosomal protein L36)
- EEF1G (eukaryotic translation elongation factor 1 gamma)
- BIRC6 (baculoviral IAP repeat containing 6)
- CRIM1 (cysteine rich transmembrane BMP regulator 1)
- ERBB4 (erb-b2 receptor tyrosine kinase 4)
- MGAT4C (MGAT4 family member C)
- MDM2 (MDM2 proto-oncogene)
- THOC1 (THO complex subunit 1)
- ZNF292 (zinc finger protein 292)
- RPLP2 (ribosomal protein lateral stalk subunit P2)
- RPS27 (ribosomal protein S27)
- CELF2 (CUGBP Elav-like family member 2)
- ECT2 (epithelial cell transforming 2)
- POLR2A (RNA polymerase II subunit A)
- WSB1 (WD repeat and SOCS box containing 1)
- AREG (amphiregulin)
- RPS8 (ribosomal protein S8)
- ZBTB20 (zinc finger and BTB domain containing 20)
- PCBP2 (poly(rC) binding protein 2)
- RPL13A (ribosomal protein L13a)
- RPL35 (ribosomal protein L35)
- PRR16 (proline rich 16)
- SNCA (synuclein alpha)
- TSC22D2 (TSC22 domain family member 2)
- RBM39 (RNA binding motif protein 39)
- NEK7 (NIMA related kinase 7)
- WDR43 (WD repeat domain 43)
- PAWR (pro-apoptotic WT1 regulator)
- PUM2 (pumilio RNA binding family member 2)
- HNRNPH1 (heterogeneous nuclear ribonucleoprotein H1)
- ATP11B (ATPase phospholipid transporting 11B (putative))
- CPOX (coproporphyrinogen oxidase)
- MBNL1 (muscleblind like splicing regulator 1)
- RPL28 (ribosomal protein L28)
- TNPO1 (transportin 1)
- RPS15A (ribosomal protein S15a)
- PKM (pyruvate kinase M1/2)
- RPS23 (ribosomal protein S23)
- YBX1 (Y-box binding protein 1)
- DST (dystonin)
- OXR1 (oxidation resistance 1)
- RSF1 (remodeling and spacing factor 1)
- SBF2 (SET binding factor 2)
- CDC27 (cell division cycle 27)
- YEATS2 (YEATS domain containing 2)
- PNN (pinin, desmosome associated protein)
- MON2 (MON2 regulator of endosome-to-Golgi trafficking)
- FAR1 (fatty acyl-CoA reductase 1)
- BLTP1 (bridge-like lipid transfer protein family member 1)
- TPD52 (tumor protein D52)
- COG5 (component of oligomeric golgi complex 5)
- CRISPLD1 (cysteine rich secretory protein LCCL domain containing 1)
- SYT1 (synaptotagmin 1)
- CPNE1 (copine 1)
- MARCHF7 (membrane associated ring-CH-type finger 7)
- ATP11A (ATPase phospholipid transporting 11A)
- TRIO (trio Rho guanine nucleotide exchange factor)
- PREPL (prolyl endopeptidase like)
- RPS17 (ribosomal protein S17)
- ANKIB1 (ankyrin repeat and IBR domain containing 1)
- ROBO2 (roundabout guidance receptor 2)
- FER (FER tyrosine kinase)
- PNISR (PNN interacting serine and arginine rich protein)
- RPS13 (ribosomal protein S13)
- NEMF (nuclear export mediator factor)
- EPB41L2 (erythrocyte membrane protein band 4.1 like 2)
- FTH1 (ferritin heavy chain 1)
- RPS6 (ribosomal protein S6)
- RASA2 (RAS p21 protein activator 2)
- CCDC14 (coiled-coil domain containing 14)
- ADGRG6 (adhesion G protein-coupled receptor G6)
- RPL38 (ribosomal protein L38)
- QKI (QKI, KH domain containing RNA binding)
- ENAH (ENAH actin regulator)
- ARL15 (ARF like GTPase 15)
- GRB2 (growth factor receptor bound protein 2)
- ARHGAP12 (Rho GTPase activating protein 12)
- RRAS2 (RAS related 2)
- TSPAN5 (tetraspanin 5)
- MLLT10 (MLLT10 histone lysine methyltransferase DOT1L cofactor)
- APBB2 (amyloid beta precursor protein binding family B member 2)
- BRWD1 (bromodomain and WD repeat domain containing 1)
- NDUFV2 (NADH:ubiquinone oxidoreductase core subunit V2)
- EZR (ezrin)
- DDB2 (damage specific DNA binding protein 2)
- GOLGA4 (golgin A4)
- GAPDH (glyceraldehyde-3-phosphate dehydrogenase)
- AHCTF1 (AT-hook containing transcription factor 1)
- RPS19 (ribosomal protein S19)
- SMCHD1 (structural maintenance of chromosomes flexible hinge domain containing 1)
- KLHL24 (kelch like family member 24)
- FXR1 (FMR1 autosomal homolog 1)
- BRWD3 (bromodomain and WD repeat domain containing 3)
- MYH9 (myosin heavy chain 9)
